GSE148321,GSE169423 0 V 3 PALMITIC ACID HUMAN
Homo sapiens, Enrichr library RummaGEO DrugPerturbations 2025

Study: GSE148321, GSE169423
Set type: genes differentially expressed after treatment with a drug or compound
Resource: https://rummageo.com/

Up-regulated or higher (485):
ABCA1, ABCA2, ABCC3, ACAA2, ACADS, ACADVL, ACE2, ACKR3, ACP3, ACP5, ACSBG1, ACSF2, ACSL1, ACSL5, ADAMTS17, ADAR, ADM, ADSS1, AFF1, AHCYL2, AMIGO1, ANGPTL4, ANGPTL7, ANKRD9, AOPEP,
AP2A1, APOL1, APOL3, APOL6, ARHGAP24, ARHGEF18, ARHGEF37, ARID5B, ARSA, ASS1, ATOH8, ATP6AP1, AUTS2, B2M, B3GNT9, B4GALNT2, BATF2, BCL11A, BCL2L11, BCL7A, BICD2, BMF, BST2, BTBD9, BTN3A3,
BUB1B-PAK6, C10orf67, C11orf52, C1D, C1R, C1RL, C1S, CACFD1, CALCOCO1, CAMK1D, CAMSAP3, CARMIL3, CCDC149, CD36, CD38, CD44, CDHR1, CDON, CEACAM1, CELSR2, CFB, CFH, CHD6, CITED2, CLCA2,
CLIP2, CLSTN1, CMPK2, COL18A1, COL1A1, COL4A5, COL5A1, COL6A1, COPZ2, COXFA4L2, CPE, CPT1A, CPT2, CREB3L4, CRYAB, CTSA, CTSD, CTSF, CTSO, CUX1, CXADR, CXCL14, CXCL16, CYGB, CYP1A1,
DAB2IP, DDR1, DDX60, DDX60L, DENND1C, DENND4C, DGCR8, DHX58, DLX1, DLX2, DLX4, DLX5, DLX6, DNAJC4, DOK4, DST, DTX3L, DTX4, DUOX1, DUOXA1, ECH1, EEIG1, EFEMP2, EFNA1, EFNA5,
EIF2AK2, ENDOV, EPB41, EPHB3, EPSTI1, ERBB3, ESPN, ETV7, FAM219B, FAM43A, FAT2, FBLN1, FBXO32, FBXO34, FBXO6, FCGRT, FGD3, FIBIN, FNIP2, FOS, FOXN1, FOXO4, FOXP2, FSTL4, FXYD3,
FZD4, GAA, GAL3ST4, GBP1, GBP2, GBP4, GCA, GJB6, GNPTG, GPNMB, GPRIN2, GRAMD2B, GRHL1, GRHL2, GRN, GRTP1, GSN, HADHB, HAGH, HAP1, HAS3, HCAR2, HCAR3, HECA, HERC6,
HES2, HEXA, HLA-B, HLA-C, HLA-DRA, HLA-F, HPS1, HSD3B7, HSPB1, HSPB3, HTRA1, ID1, ID3, IFI27, IFI35, IFI44, IFI44L, IFI6, IFIH1, IFIT1, IFIT2, IFIT3, IFIT5, IFITM1, IFITM3,
IFT140, IGFBP3, IGFBP6, IGFBP7, IGSF9, IL1R1, IL22RA1, IMPA2, INHBB, INKA2, IQCE, IQSEC2, IRF9, ISG15, ISYNA1, ITGA2, ITGB8, JAG2, KAT2B, KIAA0319L, KLHDC7B, KLHDC8B, KLHL38, KLK6, KRT10,
KRT39, KRT75, LAMP3, LGALS3BP, LGALS7B, LGALS8, LHX3, LIMK2, LMX1B, LOXL2, LPAR6, LRIG3, LTB4R, LTB4R2, LY6E, LYST, MAB21L3, MAF, MAFB, MAML2, MAML3, MAN2B2, MANBA, MAP2K6, MAP3K2,
MAPK13, MARCHF6, MATN2, MCC, MEGF6, MEIS1, MFGE8, MGAT4B, MMP12, MOB2, MPPE1, MRC2, MRTFB, MXD4, MXRA5, MYCBP2, MYCL, MYD88, MYH14, MYLIP, MYLK, MYO15B, MYO3B, N4BP1, NANOS1,
NATD1, NCS1, NEDD4, NEURL1B, NFASC, NFIX, NHLH2, NHSL3, NID1, NINJ1, NOMO2, NOMO3, NOTCH3, NRXN2, NUP210, NUTM2D, OAS1, OAS2, OAS3, OASL, OLFML2A, OPRL1, OS9, P2RY1, P4HA2,
PALMD, PAPLN, PARD3B, PARP10, PARP12, PARP14, PARP3, PARP9, PATL1, PAX7, PBXIP1, PCDHB14, PCDHGB1, PCMTD1, PCSK6, PDCD4, PDE7A, PDZD2, PEDS1, PHLDA3, PIGQ, PIK3C2B, PKP1, PLA2G4F, PLA2R1,
PLAAT4, PLAC1, PLAU, PLBD2, PLEKHA4, PLIN2, PLIN4, PLOD1, PLPP3, PLSCR1, PLSCR4, PMP22, PNKD, PODNL1, PPARGC1A, PPFIBP2, PPP1R3B, PPP1R3F, PRICKLE1, PRICKLE2, PRSS57, PSMB10, PSMB9, PTPRU, PTPRZ1,
RAB12, RAB30, RALGPS1, RAPGEF1, RASA3, RASSF6, RCAN1, RDH16, RETSAT, RGS6, RHOB, RIGI, RNASET2, RNF149, RNF152, RORC, RTL10, RTP4, RXRA, RYR1, SAA2, SAMD11, SAMD9L, SAMHD1, SASH1,
SCO2, SCPEP1, SEC14L2, SECTM1, SELENOM, SELENOP, SEMA4D, SEMA6D, SERPINF1, SESN3, SFTPA2, SH2D3C, SH3PXD2A, SHFL, SIAE, SLC15A3, SLC22A23, SLC26A11, SLC29A4, SLC2A12, SLC2A5, SLC38A10, SLC5A12, SLIT3, SMAD3,
SMAD6, SMAD7, SMIM29, SMPD1, SNTB2, SNX19, SORCS2, SOWAHB, SP100, SPATA18, SPON2, SPSB1, SRRM3, SSPN, ST14, STARD10, STARD5, STAT1, STAT2, STAT3, STOM, SUSD6, SVIL, SYNPO2, SYT17,
TACC2, TAPBP, TAPBPL, TCEA2, TDRD7, TENT5A, TESK2, TET2, TG, THEMIS2, TIGD5, TIRAP, TMED4, TMEM132A, TMPRSS13, TNFRSF14, TNFSF10, TP53INP1, TP53INP2, TPST2, TRANK1, TRAPPC6A, TRIM21, TRIM22, TRIM38,
TRIM5, TRIM69, TRPV4, TSHZ2, TSPAN10, TSPAN14, TUSC1, UBA7, UBE2L6, UCP2, UNC93B1, USP18, VANGL2, VAV3, VGLL4, VIPR1, VLDLR, VPS35L, VPS39, VWA2, WNT10A, WNT4, WNT6, WSCD2, YPEL3,
ZBTB22, ZBTB43, ZCCHC2, ZNF331, ZNF358, ZNF396, ZNF703, ZNF821, ZNFX1, ZSCAN25

Down-regulated or lower (286):
ABL2, ABLIM3, ACOD1, ACOT9, ACTN1, ADISSP, AEN, AGMAT, AGO2, AGPAT5, AKAP12, ALDH1A3, ANKRD2, ANKRD33B, ANPEP, ANXA1, ANXA3, AOX1, ARHGAP19, ARHGAP29, ASAP2, ATP13A3, AURKA, AXL, B9D1,
BAIAP2L2, BCAR3, BCS1L, BMAL2, BOP1, BORA, BUB1, BYSL, C18orf54, CCBE1, CCDC68, CCDC86, CCDC88A, CCNB2, CD320, CDC20, CDC42EP2, CDCA7L, CDKL1, CDR2, CENPA, CENPF, CENPL, CEP55, CKAP2L,
CKAP5, CMTM7, COA4, COL12A1, COPS7A, CPNE1, CPNE7, CTPS1, CYTH3, DAZAP1, DBF4B, DCLK1, DEPDC1B, DHTKD1, DHX34, DKC1, DMKN, DNAJC5, DNAJC9, DPY19L3, DYRK3, E2F7, EEF2KMT, EFCAB11, ELFN2,
ERVMER34-1, ETV4, FAR1, FASTKD4, FBN2, FBP1, FGD4, FGFR4, FIGN, FKBP11, FOSL1, FSCN1, FST, FSTL3, GALE, GALNT14, GALP, GART, GCAT, GCDH, GJB5, GLYCTK, GNAO1, GNL2, GNL3,
GOSR2, GPAM, GPATCH4, GPR176, GPRC5A, GTF2H2C_2, GTPBP4, GTPBP6, HBA1, HJURP, HMGA1, HMGA2, HMMR, HNRNPH3, HNRNPL, HS6ST2, HSF2BP, IFRD2, IGF2BP2, IL12RB2, ILF3, IMPDH1, INHBA, INPP4B, INTS13,
IPO4, IQGAP3, ITGA5, ITGAE, IVNS1ABP, KCNMA1, KCNN4, KIAA1549L, KIF15, KIF23, KIF2C, KIFC3, KNSTRN, KPNB1, KRT18, KRT7, KRT80, LAD1, LHFPL2, LRIG3, LRRC59, LRRC8C, LSG1, LYAR, LYRM1,
MANF, MAPK12, MBOAT2, MEX3A, MISP, MOK, MPHOSPH9, MRPL24, MRTO4, MT2A, MTERF3, NARS2, NAV3, NCOA3, NEK2, NFYA, NLE1, NOC2L, NOC3L, NOL6, NOLC1, NOP14, NOP16, NOP2, NOP56,
NPR2, NRCAM, NRG1, NSD2, NT5E, NUDT3, NUF2, ODF2, OXNAD1, PABPC4, PAK1IP1, PDCD11, PHC1, PITPNC1, PKP2, PLEK2, POLR1D, POLR1G, POLR3G, PPARG, PPP1R14B, PRMT1, PRMT3, PRMT5, PROCR,
PRR11, PRR5L, PSD3, PSRC1, PTCD2, PTRH1, PUM3, RAPGEF3, RASSF3, RNPS1, RSL1D1, RTTN, RUMY2, RUMY3, RUMY4, SACS, SCEL, SCGB3A2, SCNN1A, SEC24D, SERPINE1, SH2D5, SHISAL1, SLC16A9, SLC19A2,
SLC20A1, SLC25A32, SLC29A1, SLC39A4, SLC7A2, SLCO4A1, SNRPA, SNX5, SPDL1, SRMS, SRPX, ST6GALNAC5, STAC, STAMBPL1, TAF1A, TANK, TBC1D2, TBCB, TCERG1L, TEAD1, TEAD4, TENM4, THAP4, THBS1, THOC5,
THOC6, TIMM50, TIMM8A, TMA7, TMEM156, TMEM40, TMSB10, TNFRSF6B, TOP1, TRA2B, TRABD2A, TRAP1, TRMU, TROAP, TSPAN4, UAP1, UBE2C, UBE2S, UCHL1, UCK2, UNC119B, UQCC2, URB1, URB2, VEGFC,
VIM, WDR35, WDR75, WEE1, ZBED2, ZMYND8, ZNF106, ZNF239, ZNF485, ZPR1, ZRANB3
